Gene list: BRD-K42499654_-666_MCF7_24.0_h_10.0_um
Species: Homo sapiens
Database: Harmonizome dataset LINCS L1000 CMAP Signatures of Differentially Expressed Genes for Small Molecules
Set type: small molecule perturbation
Association: gene-small molecule associations by differential expression of gene following small molecule perturbation
Measurement: gene expression by L1000 assay

Increased expression (108):
1060P11.3, A2M, ABCB6, ABCC1, ABCC3, ABHD4, ADM, ADORA2B, AKR1B10, AKR1C1, AKR1C2, AKR1C3, ALDH3A1, ANXA1, AQP3, ASNS, ASPH, BAG2, BTG3, C1QA, C1QB, CADM1, CAPN2, CBR3, CD163,
CD44, CES1, COL11A1, COLEC12, CTSB, CTSL, CTSZ, CXADR, CYP1B1, CYP4F11, DDIT4, DEPP1, DHRS3, DSP, DUSP1, DUSP4, EGFR, EPAS1, EPHX1, FN1, FOSL1, FOXF2, FSCN1, FTH1, G6PD,
GABBR2, GABRE, GADD45A, GCLC, GCLM, GPX2, HMOX1, HSPA1A, HTATIP2, IDH1, IFRD1, IL1R2, INAVA, ISG20, KIAA0753, KLF5, KRT17, MAP1B, ME2, NQO1, PFKP, PHGDH, PIR, PRPF40A, PSAT1,
RAP1GAP, RGCC, S100A2, S100A8, S100P, SAT1, SERPINB5, SFN, SLC2A1, SLC3A2, SLC6A8, SLC7A11, SLPI, SQSTM1, TDO2, TGFBI, TM4SF1, TMEM158, TPST2, TRIB2, TRIB3, TRIM16, TRIM2, TRIM29, TSKU,
TUBB2A, TXN, TXNRD1, UCHL1, UPP1, VEGFA, VSIG4, ZNF292

Decreased expression (73):
ABAT, ADAMTS1, ADD3, AGR2, ANK3, ARMCX2, ARMCX6, ASCL1, C7, CA12, CDK1, CFH, COMMD8, CST3, CXCL12, CXCL14, DCPH1, DDX17, DMD, DNAJC12, DPYSL2, ESR1, EVL, FBP1, GALC,
GREB1, GSTM3, HEBP1, HOXC6, IFI6, IFIT1, IFITM1, IFITM2, ISOC1, MARCKS, MOAP1, MUC1, MX2, MXRA5, MYB, NAT1, NBN, NHERF1, NR2F2, PAPOLA, PBX1, PDCD4, PDZK1, PLBD1, PLS1,
POLR2L, PRSS23, PTP4A2, PXMP2, RAB31, RCAN1, RFX5, SCP2, SLC19A2, SLC1A1, SLC1A4, SPDEF, STS, TBC1D9, TFF1, TFF3, TFPI2, TMT1A, TOP2A, TUSC3, UBE2C, UBR7, UGCG
